# cisplatin homo sapiens gpl570 gse23553 chdir

Organism: Homo sapiens
Source: Enrichr library Drug Perturbations from GEO 2014
Set type: genes differentially expressed after treatment with a drug or compound
Resource: http://www.ncbi.nlm.nih.gov/geo/

Up-regulated or higher (2212):
A4GNT, AASS, ABAT, ABCA12, ABCA2, ABCB10, ABCB9, ABCC9, ABCD3, ABCF2, ABCG1, ABHD12, ABHD13, ABHD17B, ABHD2, ABHD3, ABI1, ABLIM1, ABO, ABR, ABTB1, ACAA1, ACBD3, ACBD5, ACE2,
ACER3, ACOT8, ACSL1, ACTR1A, ADAM15, ADAM22, ADAM23, ADAM9, ADGRF1, ADGRF4, ADGRF5, ADGRG1, ADGRG6, ADIG, ADK, ADORA1, ADPRHL1, AFF4, AFG2B, AGA, AGAP3, AGFG1, AGGF1, AGL, AGO1,
AGPAT2, AGPAT3, AGR2, AHCTF1, AHCYL1, AHNAK, AHR, AIRIM, AK3, AKAP13, AKIRIN2, AKNA, AKR1C1, AKR1C2, AKT1S1, ALCAM, ALDH5A1, ALDH6A1, ALG1, ALG13, ALMS1, ALOX5, ALPK1, AMOTL1, ANAPC16,
ANK3, ANKRD10, ANKRD12, ANKRD13A, ANKRD13C, ANKRD23, ANKRD45, ANKRD9, ANKS1A, ANO1, ANTXR1, ANXA7, AOX1, AP1S1, AP1S3, AP2A1, AP2M1, AP3B1, AP3D1, APC, APH1A, API5, APOBEC3B, APOBEC3F, APOL6,
AQP1, ARF1, ARF3, ARF6, ARFGAP1, ARFGEF2, ARFIP1, ARFRP1, ARHGAP1, ARHGAP23, ARHGAP26, ARHGAP27, ARHGAP30, ARHGAP31, ARHGAP35, ARHGDIA, ARHGEF1, ARHGEF28, ARID1B, ARK2N, ARL1, ARL13B, ARL17A, ARLN, ARMCX3,
ARNT, ARPC3, ARPC5, ARSD, ARSK, ASAH1, ASAP1, ASCC3, ASH1L, ASPH, ASPM, ASS1, ASXL2, ATAD1, ATAD2, ATAD3B, ATE1, ATF1, ATF6, ATF7IP, ATG10, ATG12, ATG13, ATL2, ATM,
ATOSA, ATP11A, ATP11B, ATP1B1, ATP2A2, ATP2B1, ATP5MG, ATP6V0A1, ATP6V0E1, ATP6V1A, ATP6V1C1, ATP7A, ATP8B1, ATXN1, ATXN3, AURKAIP1, AUTS2, AVPR2, AZI2, AZIN1, B3GALNT2, B4GALT1, B4GALT4, BACH1, BAG1,
BAG4, BAG5, BAIAP2-DT, BARD1, BARX2, BBX, BCAN, BCAP29, BCAR3, BCAS1, BCL2L1, BCL2L11, BCL2L13, BCL6B, BCLAF1, BDP1, BEX1, BHLHE40, BICDL1, BIRC7, BKGD, BLOC1S6, BLTP2, BLTP3B, BLZF1,
BMAL2, BMP1, BMP2K, BMPR2, BMS1P18, BMS1P2, BNIP3L, BOD1L1, BOP1, BORCS7, BPNT1, BRCA2, BRD2, BSG, BTBD3, BTF3, BTF3L4, BTG1, BTRC, BUB1, BZW1, C17orf58, C17orf75, C1D, C1GALT1,
C1QTNF6, C20orf202, C2orf15, C3orf38, C5orf24, C6orf132, C7orf33, C9orf85, CA13, CA5BP1, CACNA1A, CACTIN, CACYBP, CALD1, CALM1, CALM3, CALU, CAMKK2, CAMSAP2, CANT1, CAPN7, CAPZA1, CARD16, CARD6, CARINH,
CARMIL1, CARMIL3, CASP2, CASP4, CASP6, CAST, CAV2, CBLL1, CBX3, CBX5, CC2D1A, CCAR1, CCDC106, CCDC125, CCDC13, CCDC152, CCDC174, CCDC186, CCDC38, CCDC59, CCDC66, CCDC80, CCDC9B, CCND1, CCND2,
CCNE2, CCNG2, CCNT2, CCPG1, CCSER2, CD164, CD24, CD247, CD276, CD44, CD46, CD47, CD55, CD68, CDC14A, CDC23, CDC40, CDC42, CDC42BPA, CDC50A, CDK1, CDK11A, CDK13, CDK6, CDK8,
CDKN1A, CDKN1B, CDS1, CEACAM5, CEACAM6, CEACAM7, CEBPB, CEBPZ, CEL, CELP, CENPB, CENPK, CENPL, CEP104, CEP162, CEP290, CEP350, CEP44, CEP57, CERS6, CERT1, CETN3, CFHR1, CFLAR, CGAS,
CHAF1A, CHD4, CHD6, CHD9, CHEK1, CHM, CHMP2B, CHMP5, CHP1, CHPF2, CHUK, CHURC1, CILK1, CISD2, CITED2, CLASP1, CLCA2, CLCA4, CLCC1, CLCN7, CLDN12, CLEC16A, CLEC2B, CLECL1, CLGN,
CLIP1, CLIP4, CLK4, CLMP, CLN8, CLPTM1, CLPX, CLTRN, CMAHP, CMAS, CMBL, CMIP, CMPK1, CMTM6, CNBD2, CNIH4, CNN3, CNOT2, CNOT3, CNOT4, CNOT8, CNPY3, CNTN1, CNTRL, COA7,
COA8, COBLL1, COG3, COG5, COL1A2, COL6A1, COLGALT2, COMMD2, COMMD5, COMMD8, COPA, COX20, CPD, CPE, CPEB4, CPNE3, CPNE6, CPNE8, CPPED1, CPS1, CPSF2, CRA, CRBN, CREB1, CREBRF,
CRIP2, CRNDE, CRTAP, CRY1, CRYBB2P1, CRYZ, CSF2RA, CSNK1A1, CSNK1G1, CSNK1G2, CSTF2T, CTBP1, CTBS, CTNNA1, CTNS, CTSB, CTSS, CTTN, CTTNBP2NL, CUL2, CUL4A, CUL4B, CUL5, CUX1, CWC22,
CWC27, CWF19L1, CXCR1, CYB561, CYB5R2, CYB5R3, CYBA, CYBRD1, CYCS, CYP51A1, CYTH3, CYTIP, DAB2IP, DAGLB, DAPK1, DAPK3, DAPP1, DARS1, DBF4B, DBP, DBT, DCAF15, DCAF16, DCAF7, DCBLD1,
DCK, DCLRE1C, DCP2, DCPH1, DDA1, DDR1-DT, DDX11, DDX17, DDX18, DDX19A, DDX24, DDX42, DDX52, DDX54, DDX60, DEFB124, DENND10, DENND1B, DENND4C, DENR, DEPP1, DGKH, DHRS9, DHX34, DHX36,
DHX9, DIAPH1, DICER1, DIP2A, DIS3, DIS3L2, DKFZP451A211, DLAT, DLC1, DLG1, DLG5, DLGAP4, DMAC2L, DMXL1, DMXL2, DNAAF4, DNAH6, DNAJA4, DNAJB14, DNAJB4, DNAJB9, DNAJC10, DNAJC11, DNAJC12, DNAJC21,
DNAJC25-GNG10, DNAJC3, DNAJC4, DNAL1, DNASE1, DNTTIP1, DOCK5, DOCK8, DPH3, DPP3, DPP9, DRC8, DSC2, DSEL, DSG2, DSG3, DTX2, DUSP1, DUSP3, DUSP4, DYNC1H1, DYNC1LI1, DYNC2H1, DYNC2LI1, DYNLRB1,
DYRK2, EBP, ECE1, ECM1, ECSCR, ECT2, EDEM1, EDEM3, EDNRA, EEA1, EEF1A1, EEF1A2, EFCAB7, EFNA1, EFNB2, EFR3A, EGFR, EGLN2, EHBP1, EHBP1L1, EHD1, EHF, EHMT1, EHMT2, EID1,
EIF1AX, EIF3A, EIF3C, EIF3J, EIF3M, EIF4E, EIF4G1, EIF5A, EIF5B, ELF1, ELF3, ELK4, ELL, ELOA, ELOC, ELOVL5, ELP1, ELP2, EMBP1, EMP2, EMSY, ENPP7, ENSA, ENTPD3, ENTPD7,
EOGT, EP400, EPB41, EPB41L1, EPB41L5, EPHX1, EPM2AIP1, EPN2, EPS8, EPS8L2, ERAP1, ERAP2, ERBB2, ERC1, ERGIC2, ERLIN1, ERMP1, ERN2, ESCO1, ESCO2, ESF1, ESR1, ESYT2, ETFRF1, ETNK1,
EWSR1, EXOC4, EXOC7, EXOC8, EXPH5, EXTL3, EYA4, EZR, F11R, F5, FA2H, FABP3, FADS1, FADS3, FAF2, FAHD1, FAIM, FAM107B, FAM111B, FAM117B, FAM120A, FAM161B, FAM168B, FAM169A, FAM170A,
FAM174A, FAM204A, FAM217B, FAM238C, FAM3C, FAM78A, FAM93B, FANCM, FAR1, FBLIM1, FBLL1, FBXL20, FBXL3, FBXO38, FBXW12, FCHO2, FGD4, FGD5, FGF22, FGFR1, FGFR3, FHIP2A, FIP1L1, FIZ1, FKBP14,
FKBP15, FLAD1, FLJ12151, FLJ41455, FLJ42627, FLJ45482, FLOT2, FLYWCH1, FMR1, FMR1NB, FNDC3A, FNDC3B, FNIP1, FNTB, FOLH1, FOLR1, FOXA1, FOXN3, FOXO3, FOXO3B, FOXP1, FRK, FRMD6, FRYL, FSCN1,
FTCD, FUS, FUT2, FUT6, FUT8-AS1, FYB1, FZD10, FZD3, FZR1, G3BP1, GABARAPL1, GAD1, GAGE2A, GAL, GALNT12, GALNT2, GAREM1, GART, GAS2L1, GAS2L3, GASK1B, GATA3, GATAD1, GATC, GBP1,
GBP3, GCC1, GCLM, GCNT2, GDF15, GDF7, GET3, GFM1, GGA2, GGNBP2, GHITM, GINS4, GK, GLIS3, GLMN, GLP1R, GLRB, GLYR1, GM2A, GNA15, GNAI1, GNB2, GNB4, GNL1, GNL3L,
GNS, GOLGA4, GOLGA8A, GOLGB1, GOLIM4, GORAB, GOSR1, GPATCH11, GPATCH3, GPC6, GPD2, GPR150, GPR26, GPR75-ASB3, GPRIN3, GPS1, GPX8, GRB2, GRIN2C, GRK2, GRK6, GRN, GRPEL2, GSN-AS1, GTF2F1,
GTF2H2, GTF2H2B, GTF2H2C_2, GTF2H3, GTF2I, GTF3C2, GTF3C5, GTPBP1, GTPBP2, GTPBP8, GTSE1, GTSF1L, GUF1, GULP1, H2AC11, H2AC19, H2AX, H2BC21, H2BC4, H3P6, H4C4, HAB1, HACD2, HADHA, HAPLN1,
HAT1, HAUS2, HAUS6, HAVCR1, HCG_1644884, HDAC9, HDGFL3, HDIP1, HEATR1, HEATR3, HECTD1, HELB, HELLS, HERC4, HERPUD2, HES4, HFE, HIGD1A, HINT3, HIPK1, HIPK2, HLA-B, HLA-G, HM13, HMG20B,
HMGA1, HMGB3P30, HNRNPA1P27, HNRNPA3, HNRNPUL2, HOMER3, HOOK3, HOXC6, HOXD10, HPGD, HPS5, HS2ST1, HS3ST1, HSF1, HSP90B1, HSPA13, HSPB3, HSPD1, HTR7, HUS1, HUS1B, HYCC2, IAH1, IBA57, IBTK,
IDH1, IDS, IER5, IFI27, IFI44L, IFIH1, IFIT3, IFITM10, IFNGR1, IFRD1, IFT22, IGF1R, IGFBP3, IGFBP7, IGHA2, IKBIP, IKBKB, IL17RC, IL22RA2, IL33R, IL38, IL6R, IL6ST, IL7, ILF3,
ILRUN, INIP, INO80B, INO80D, INPP5A, INSL4, INTS2, IPMK, IPO9, IQGAP1, IRAK1, IREB2, IRF2BP2, IRX3, ISCA1, ISG15, IST1, ITCH, ITFG2, ITGB4, ITGB8, ITGBL1, ITM2B, ITPRID2, ITPRIPL2,
JAG1, JAK1, JAK2, JMJD1C, JOSD2, JPX, JUND, KAT7, KBTBD4, KBTBD6, KBTBD7, KCNC4, KCNJ15, KCNK1, KCNK6, KCTD20, KCTD5, KDM2A, KDM4B, KDM6A, KDSR, KIAA0485, KIAA0513, KIAA0894, KIAA1143,
KIAA1217, KICS2, KIF14, KIN, KLC1, KLF5, KLF9, KLHDC3, KLHL2, KLHL20, KLHL22, KLHL24, KLHL28, KLHL41, KLHL5, KLHL8, KLK15, KMT2C, KMT2E, KNL1, KPNA4, KRAS, KRIT1, KRR1, KRT10,
KRT24, KRT6B, KRT6C, KRT80, L2HGDH, LACTB2, LAD1, LAMP2, LAMTOR3, LAMTOR5, LARP1B, LARP4, LARP4B, LARP7, LARS1, LATS2, LCN2, LCOR, LCORL, LDLR, LEPROT, LGALS1, LGALS3, LGALS8, LGR4,
LGR5, LHX8, LIFR, LIG4, LILRA4, LIMA1, LIMD1, LIN7C, LIN9, LINC00482, LINC00674, LINGO1, LITAF, LMAN1, LMBRD2, LMO7, LNPEP, LNPK, LOC100129463, LOC100129726, LOC100131941, LOC100132832, LOC100133920, LOC100134445, LOC100170939,
LOC100190986, LOC100287081, LOC100287696, LOC100287896, LOC100289333, LOC100289775, LOC100293559, LOC100498859, LOC100505497, LOC100505650, LOC100505687, LOC100505759, LOC100505876, LOC100505937, LOC100506013, LOC100506233, LOC100506553, LOC100506661, LOC100506684, LOC100506748, LOC100506979, LOC100507007, LOC100507153, LOC100507328, LOC100507455,
LOC100507477, LOC100507630, LOC100508120, LOC100508591, LOC100509683, LOC100652772, LOC100996421, LOC100996671, LOC151579, LOC157627, LOC220906, LOC284801, LOC285178, LOC285812, LOC339803, LOC340107, LOC344595, LOC389634, LOC391012, LOC391132, LOC399904, LOC401397, LOC401433, LOC440983, LOC441259,
LOC552889, LOC641776, LOC642817, LOC652147, LOC728073, LOC728093, LOC729218, LOC729852, LOC90834, LONP2, LPAR3, LPCAT2, LPGAT1, LPP, LPXN, LRATD1, LRATD2, LRCH1, LRIG3, LRP11, LRP6, LRRC37A2, LRRC37A4P, LRRC40, LRRC57,
LRRC58, LRRC8C, LRRFIP1, LRRFIP2, LRSAM1, LSM11, LSS, LTBP1, LTBP3, LTN1, LUC7L2, LURAP1L, LUZP1, LY6D, LYLDT1, LYPLA1, LYRM2, LYRM7, LYSMD3, MAB21L3, MACC1, MACF1, MAFK, MAG, MAGOH,
MAGT1, MALAT1, MAN2A1, MANEA, MANSC1, MAOA, MAP1A, MAP1LC3B, MAP3K2, MAP4, MAP4K5, MAP7, MAP9, MAPK14, MAPK8, MAPKAPK2, MAPKAPK3, MARCHF6, MARCHF7, MARCKS, MARK2, MASTL, MATR3, MAU2, MAVS,
MAZ, MBD1, MBNL1, MBNL3, MBTD1, MCC, MCFD2, MCL1, MCM3AP, MCM4, MCM6, MCM8, MCM9, MCMBP, MCTP1, MDM2, MECOM, MED1, MED13L, MED18, MED20, MEF2A, MEG3, MET, METAP2,
METTL14, METTL16, METTL25, METTL2A, MEX3C, MFAP5, MFN2, MFSD6, MGA, MGAT2, MGAT4A, MGAT4B, MGC2752, MGC70870, MGLL, MIA2, MIAT, MIB1, MICA, MIER3, MINDY1, MINK1, MIS18A, MIS18BP1, MITD1,
MITF, MLLT10, MLXIP, MMP1, MMP25, MOB1A, MOB4, MOV10, MPDU1, MPRIP, MPZL1, MPZL2, MR1, MREG, MROH1, MRPL30, MRPL38, MRPL50, MRPS15, MRPS16, MRS2, MRTO4, MSH3, MSI2, MSL3,
MSMO1, MT-ATP6, MT-CO1, MT-CO3, MT-ND6, MTAP, MTDH, MTERF3, MTF2, MTM1, MTMR1, MTPAP, MTR, MTRFR, MTUS1, MUC20, MUC3A, MUC5AC, MUC6, MVD, MVK, MVP, MXD1, MYCBP2, MYEF2,
MYH10, MYH14, MYL12A, MYO10, MYO19, MYO1C, MYO6, MZT2B, N4BP1, N4BP2, NAA16, NAA25, NAA35, NAB1, NAB2, NACA2, NACC1, NAF1, NALF1, NAMPT, NAP1L1, NAP1L5, NAPA, NAPEPLD, NAT16,
NBAS, NBN, NBPF10, NCALD, NCAPG, NCBP1, NCF2, NCKAP1, NCOA2, NDFIP1, NDFIP2, NDRG2, NDUFA5, NDUFAF4, NDUFAF7, NDUFS1, NDUFS8, NEAT1, NECTIN2, NECTIN4, NEDD1, NEDD9, NEK1, NEMF, NET1,
NF1, NFAT5, NFATC1, NFATC2IP, NFIC, NFKB2, NFX1, NIBAN1, NIBAN2, NIP7, NIPAL1, NIPAL3, NIPBL, NIPSNAP3A, NKTR, NLN, NMI, NMNAT1, NMNAT2, NOL6, NOL9, NOM1, NORAD, NOTCH2NLA, NPDC1,
NPHP1, NPHP3, NPNT, NPRL3, NPTXR, NR1D2, NR2F6, NR3C1, NR4A3, NRIP1, NSD3, NSMAF, NT5C2, NT5E, NUCB1, NUCKS1, NUDCD1, NUDT12, NUMA1, NUMBL, NUP160, NUP188, NUP58, NUPR1, NXPE3,
OAS1, OAS2, OCIAD1, OCLM, OCLN, ODF2L, ODR4, OGDH, OGFOD1, OGFR, OIP5-AS1, OLFR684, OPALIN, OR10H1, OR2L2, OR51E2, ORAI2, ORC5, OSBPL1A, OSBPL2, OSBPL7, OSMR, OSTM1, OTOP2, OTUD4,
OTUD6B, OXR1, P2RX3, P4HB, PABPC3, PACRGL, PAGE5, PAICS, PAIP1, PAK1IP1, PALM2AKAP2, PAPPA, PAQR3, PARD6B, PARVA, PATJ, PATL1, PATZ1, PAWR, PAX6, PAX8, PBLD, PBRM1, PCBP2, PCDH1,
PCDH17, PCGF1, PCGF5, PCLAF, PCM1, PCMTD1, PCYOX1, PDCL, PDE12, PDE4C, PDE4D, PDE4DIP, PDGFA, PDLIM7, PDP2, PDPK1, PDXK, PECR, PEDS1-UBE2V1, PEX13, PEX14, PEX3, PEX7, PFDN4, PFKL,
PGCKA1, PGF, PGGHG, PGM2, PGM2L1, PGRMC2, PHACTR2, PHAX, PHC3, PHF12, PHF23, PHF3, PHIP, PHLDA2, PHLDB2, PHOSPHO2, PHYH, PHYHD1, PI4K2A, PI4KB, PIGB, PIGU, PIGX, PIK3C2A, PIK3C3,
PIK3CB, PIK3IP1, PIK3R3, PIP4P1, PITX2, PKD1P1, PKN2, PKNOX1, PKP3, PLA2G4C, PLAGL1, PLAT, PLCD3, PLCL1, PLD1, PLD3, PLEC, PLEKHA1, PLEKHA2, PLEKHB2, PLK1, PLPP3, PLSCR1, PLSCR4, PM20D2,
PMAIP1, PMEPA1, PML, PMS2, PMS2P2, PNPLA8, POC1B, POGK, POGLUT1, POLDIP3, POLH, POLK, POLR1B, POLR1E, POLR2E, POLR2J2, POMGNT1, POMP, POR, POT1, PPA2, PPARA, PPFIBP1, PPIA, PPIG,
PPIL2, PPIL4, PPIP5K2, PPM1B, PPM1K, PPM1L, PPP1R12A, PPP1R15B, PPP2CA, PPP2R3A, PPP2R5D, PPP3CC, PPP4R2, PPP5C, PPP6R2, PPWD1, PRELID3B, PREX2, PRKAB1, PRKAR1A, PRKAR2A, PRKCSH, PRKD2, PRLHR, PRLR,
PRMT8, PROCR, PRPF31, PRPF6, PRR14, PRR15, PRRG4, PRSS12, PRSS35, PRXL2A, PSCA, PSD4, PSEN2, PSMB2, PSMC2, PSMC3IP, PSME3, PSMG4, PSPH, PTBP1, PTBP3, PTER, PTGER1, PTGER3, PTGES,
PTGR2, PTGS1, PTHLH, PTK6, PTP4A1, PTPN11, PTPN12, PTPN13, PTPN2, PTPN4, PTPRA, PTPRZ1, PXDC1, PXN, PYCR2, PYHIN1, QKI, QNG1, R3HDM4, RAB11B, RAB11FIP2, RAB11FIP4, RAB14, RAB18, RAB27A,
RAB27B, RAB28, RAB35, RAB3GAP1, RAB3IP, RAB7A, RAB8B, RABEP1, RABEP2, RABGGTB, RAC1, RAC2, RAD1, RAD18, RAD21, RAMP2-AS1, RANBP2, RANGAP1, RAP1A, RAP1GDS1, RAP2C, RAPH1, RARG, RASA2, RASA3,
RASAL2, RASEF, RASGRP3, RASSF6, RAVER2, RB1, RB1CC1, RBAK, RBBP4, RBBP6, RBBP9, RBFOX1, RBL1, RBM12B, RBM14, RBM25, RBM26, RBM27, RBM33, RBM34, RBM44, RBM47, RBM8A, RBMS1, RBMXL1,
RBPMS, RBSN, RC3H2, RCC1L, RDH13, RDX, RECQL, REEP3, RELA, REPIN1, RERE, RESF1, REST, RETREG1, REXO6P, RFESD, RFK, RFLNB, RFX3, RGP1, RGS12, RGS2, RHBDD2, RHBDF1, RHEB,
RIGI, RINT1, RIOK3, RIT1, RLIG1, RNF11, RNF125, RNF126, RNF13, RNF168, RNF19A, RNF19B, RNF24, RNF31, RNF6, RNFT1, RNLS, RO60, ROCK1, RP11-298P3.3, RP2, RP5-886K2.1, RPAP3, RPL23AP7, RPL7AP9,
RPRD1A, RPS27L, RPS4X, RRAGC, RRN3, RRP12, RRP1B, RSAD2, RSF1, RSPRY1, RSRP1, RSU1, RTCA, RTEL1, RTKN2, RTN4, RTP4, RUFY3, RWDD1, RWDD2B, RXRB, S100A7A, S100P, SACK1A, SACK1F,
SACM1L, SAE1, SAMD5, SAMD8, SAMD9, SAMHD1, SARNP, SART1, SAT1, SAV1, SBDSP1, SBNO2, SC5D, SCAF11, SCAMP1, SCAMP4, SCARA3, SCARA5, SCD, SCD5, SCEL, SCIN, SCOC, SCP2, SCRIB,
SCRN3, SCYL2, SDAD1, SDF4, SDHAF4, SDHD, SEC22B, SEC22C, SEC24A, SEC24B, SEC24D, SEC61A1, SEC62, SEC63, SECISBP2L, SELENOF, SELENOI, SELENOP, SEMA3A, SEMA3E, SEMA3F, SEMA6B, SEMA6D, SEPTIN10, SEPTIN2,
SEPTIN9, SERAC1, SERINC1, SERP1, SERPINB3, SESN2, SETBP1, SETD2, SETD5, SETX, SF3B1, SF3B4, SFSWAP, SGCB, SGK1, SGMS2, SGO1, SH2B2, SH3GLB2, SH3PXD2A, SHC1, SIKE1, SKAP2, SKI, SKIC3,
SLC12A1, SLC12A4, SLC16A3, SLC16A4, SLC16A7, SLC17A5, SLC19A1, SLC20A2, SLC22A3, SLC23A2, SLC25A13, SLC25A16, SLC25A31, SLC25A36, SLC25A37, SLC25A44, SLC25A51, SLC2A4RG, SLC30A7, SLC31A1, SLC34A1, SLC35A2, SLC35A3, SLC35B4, SLC35D1,
SLC35D4, SLC35E1, SLC35E3, SLC35F5, SLC37A2, SLC37A4, SLC38A10, SLC39A14, SLC39A6, SLC41A2, SLC66A1, SLC67A1-AS, SLC6A10P, SLC6A11, SLC71A2, SLC7A1, SLC7A8, SLC8B1, SLCO1B3, SLF2, SLFN5, SLK, SLPI, SLU7, SMA4,
SMAD2, SMAD5, SMAD6, SMARCC1, SMARCE1, SMARCE1P2, SMC1A, SMC3, SMC5, SMCHD1, SMG1, SMIM24, SMN2, SMURF1, SNHG20, SNX13, SNX24, SNX27, SNX5, SNX7, SNX9, SOAT1, SOCS2, SOD2, SON,
SORBS2, SORBS3, SORT1, SOS2, SOX2, SOX9, SP1, SPAG9, SPANXA2-OT1, SPAST, SPATA18, SPATS2L, SPDYE1, SPEN, SPG21, SPG7, SPIN1, SPIRE2, SPN, SPNS1, SPON1, SPOP, SPP1, SPPL2B, SPRR1B,
SPTY2D1, SQOR, SRC, SRD5A3, SREK1IP1, SRFBP1, SRPRA, SRRM2, SRRT, SSB, SSPN, SSR3, ST6GALNAC4, STAG2, STAM, STAM2, STAT1, STEAP3, STEAP4, STEEP1, STIL, STIP1, STK35, STK4, STOM,
STRIP2, STRN, STS, STX16, STX2, STX3, STXBP2, STXBP3, STYX, SUMO3, SUPT16H, SUPT6H, SURF4, SUSD4, SUZ12P1, SVEP1, SVIP, SWAP70, SYCP2, SYDE1, SYDE2, SYK, SYNC, SYNCRIP, SYNE2,
SYNJ2, SYNJ2BP, SYNPO2, SYPL1, SZRD1, TAB2, TAC4, TACC1, TAF13, TAF15, TAF1B, TAF6L, TAGLN2, TANK, TAOK1, TAPBP, TAPBPL, TASOR2, TAX1BP1, TBC1D32, TBC1D5, TBC1D9, TBX1, TBXA2R, TCAF1,
TCF25, TCF3, TCF7L2, TDRD7, TEAD1, TENT5A, TES, TEX261, TFDP2, TFE3, TFPI2, TFRC, TGFA, TGFBR1, TGIF2, TGOLN2, THADA, THAP5, THAP6, THRB, THSD7A, TIMP2, TIMP3, TINAGL1, TLCD2,
TLE1, TLE4, TLE5, TLR3, TM2D1, TM4SF1, TMBIM4, TMC5, TMC8, TMCC3, TMCO4, TMED4, TMED5, TMED7, TMEFF1, TMEM128, TMEM132A, TMEM139, TMEM151B, TMEM154, TMEM181, TMEM182, TMEM25, TMEM259, TMEM267,
TMEM33, TMEM63A, TMEM68, TMEM69, TMEM87B, TMEM9, TMF1, TMOD1, TMPRSS4, TMT1A, TNC, TNFRSF10B, TNFRSF11B, TNFRSF12A, TNFSF10, TNIK, TNPO1, TNPO2, TNPO3, TNRC18, TNRC6B, TOB1, TOB2, TOM1L1, TONSL,
TOP1, TOP2A, TOP3A, TOR1AIP1, TOX4, TP53BP1, TPCN1, TPM4, TPP1, TPR, TPRA1, TRABD, TRAK2, TRIB1, TRIM14, TRIM2, TRIM22, TRIM25, TRIM29, TRIM3, TRIM31, TRIM4, TRIM59, TRIM6-TRIM34, TRIOBP,
TRMT2B, TRMT6, TRNT1, TRO, TRPV4, TRUB2, TSLIG2, TSNAX, TSPAN12, TSPAN5, TSR1, TTBK2, TTC17, TTC28, TTC3, TTF1, TTF2, TTPAL, TUBB2A, TUBGCP2, TUG1, TULP3, TULP4, TVP23B, TWF1,
TWSG1, TXNIP, U2AF2, UACA, UBA2, UBE2B, UBE2D1, UBE2D2, UBE2H, UBE2K, UBE2W, UBE3C, UBN2, UBR3, UBTF, UBXN2A, UBXN4, UBXN6, UBXN7, UCK1, UFL1, UFM1, UGGT1, UGGT2, UHMK1,
ULBP2, ULK4, UNC13D, UNC45A, UNC5B, UNC93B1, UPF1, USO1, USP1, USP10, USP31, USP32, USP33, USP34, USP38, USP4, USP40, USP43, USP45, USP47, USP53, USP6NL, USP9X, UTP14A, UTP23,
VAMP4, VAPB, VARS1, VASP, VAV2, VAV3, VCAN, VEGFA, VEZF1, VEZT, VGLL1, VGLL4, VHL, VIRMA, VKORC1L1, VPS13B, VPS35, VPS4B, VPS50, VRK2, WAC, WASF2, WASHC4, WASL, WBP4,
WDR1, WDR26, WDR45, WDR6, WDSUB1, WFDC2, WIPI1, WIZ, WNK1, WNK2, WRN, WTAP, WWOX, WWP1, WWP2, XAB2, XAF1, XAGE-4, XAGE1B, XDH, XIAP, XIST, XPNPEP3, XRCC2, XRN1,
YBEY, YEATS4, YES1, YIPF4, YIPF5, YTHDC2, YWHAB, YY1, YY1AP1, ZBED6, ZBTB17, ZBTB20, ZBTB35, ZBTB38, ZBTB43, ZBTB45, ZBTB7C, ZC3H11A, ZC3H7B, ZDHHC20, ZDHHC21, ZEB1, ZEB2, ZFHX2, ZFHX3,
ZFP12, ZFP14, ZFP273, ZFP30, ZFP367, ZFP36L2, ZFP668, ZFP90, ZFP91, ZFPL1, ZFR, ZFX, ZGRF1, ZMYM5, ZMYM6, ZNF12, ZNF140, ZNF148, ZNF160, ZNF19, ZNF24, ZNF260, ZNF267, ZNF268, ZNF277,
ZNF292, ZNF354A, ZNF367, ZNF37BP, ZNF425, ZNF426, ZNF430, ZNF44, ZNF451, ZNF468, ZNF512B, ZNF562, ZNF567, ZNF573, ZNF587, ZNF611, ZNF621, ZNF623, ZNF625, ZNF638, ZNF652, ZNF655, ZNF665, ZNF672, ZNF704,
ZNF721, ZNF750, ZNF777, ZNF780A, ZNF81, ZNF92, ZNG1A, ZNG1F, ZNRF2, ZSCAN29, ZYG11B, ZZZ3

Study: GSE23553
